# Wnt-Dependent Wnt-Independent Glioblastoma Cultures GSE126840 1

Organism: Homo sapiens
Source: Enrichr library RNAseq Automatic GEO Signatures Human
Set type: genes differentially expressed between conditions of a GEO RNA-seq study

Up-regulated or higher (249):
ABAT, ABCA3, ACAN, ADAM22, ADAMTSL2, ADCYAP1R1, ADGRA1, ADGRB1, ADGRB3, ADGRG6, AHRR, AMER2, ANKDD1B, APC2, ARHGAP19-SLIT1, ARK2C, ASCL1, ASIC4, ATCAY, ATP1A3, B3GAT1, BCAN, BMP7, BRSK2, C1QL1,
C2orf80, C3orf70, C6orf118, CACNG5, CAMK1D, CAMSAP3, CARMIL3, CATSPERG, CCDC144BP, CCND2, CD247, CDKN2C, CECR7, CELF2, CER1, CHST8, CITED1, CNKSR1, CNTFR, COL20A1, COL9A1, CPM, CRIP3, CRMP1, CSGALNACT1,
CSMD1, CTXND1, DCAF4L2, DCLK1, DCX, DDAH1, DDX25, DLGAP3, DLL3, DPP6, DSCAML1, DSEL, DUSP26, DYNAP, ECRG4, EFNA2, ELAVL2, ELAVL3, ELAVL4, ELMO1, ERBB3, FA2H, FAF1, FAM181A, FAM181B,
FAM222A, FAM50B, FBN3, FBXL16, FCRLA, FGD3, FIBIN, FLRT1, FOXJ1, FOXO6, GALNT8, GDAP1L1, GJB1, GLRA2, GNAO1, GPR139, GPR17, GPR37L1, GRIA2, GRIA3, GRID2, GRID2IP, HEPACAM, HEPN1, HEY2,
HOXA10, HOXA11, HOXA13, HOXA7, HUNK, IGLON5, INHBB, INSYN1, INSYN2A, IPCEF1, JAM2, JPH3, JPH4, KCNC1, KCND3, KCNH2, KCNN2, KCNQ2, KIF1B, KIF21B, KIF5C, KLHL9, KLRC4, LGR5, LHFPL3,
LINGO1, LMO1, LMO4, LRP3, LRRC4B, LRRN1, LRRTM3, MAP3K1, MAPK8IP2, MAPT, MDGA2, MEGF11, MIR9-1HG, MLC1, MOB3B, MT-ATP6, MT-CO2, MT-ND4, MYCN, MYH7, MYO16, MYOM1, MYRFL, MYT1, NANOS3,
NCALD, NCAN, NECAB2, NETO2, NEU4, NKAIN1, NKAIN4, NKD1, NLGN3, NLGN4X, NOVA1, NR1I3, NR4A3, NRXN2, NSG2, NXPH1, OLIG1, OLIG2, OMG, OTUD7A, P2RX7, PAG1, PAQR9, PCDHA1, PCDHA2,
PCDHA9, PDE2A, PDZD4, PEG3, PIP5K1B, PLLP, PMP2, PNMA2, POU3F2, PPM1E, PRIMA1, PRRT4, PTPRO, PVRIG, RAB3C, RAB3IP, RALGAPA1P1, RAP1GAP, RFX4, RIT2, RP11-673C5.1, RTP5, RUNDC3A, SALL3, SAMD4A,
SBK1, SCG3, SEMA6D, SEPTIN3, SERTAD4BP, SEZ6L, SGSM1, SHD, SHISA7, SHISAL1, SLC18A1, SLC35F1, SLC6A1, SLIT1, SLITRK2, SLITRK3, SMIM45, SMOC1, SNTG1, SNX10, SOX11, SOX8, SRCIN1, STMN4, SYP,
TAFA5, TBC1D26, TEX56P, TLX1, TMEM132B, TMEM145, TMEM151B, TMIE, TNN, TRIM9, TSPAN33, TSPAN7, TSPOAP1, TTC9B, TTLL9, TUBB2A, UNC79, VANGL2, VGF, VSTM4, WSCD1, ZDHHC22, ZIM2, ZNF704

Down-regulated or lower (250):
ABHD14B, ABL2, ABTB1, ACKR2, ACOX2, ACY1, ADAM15, ADAMTS12, ADGRL2, AFAP1, AK4, ALPK1, AMD1P3, ANKH, ANKRD33B, ANKRD65, AP1S3, ARHGAP29, ARL14EPL, ARPC2, ARSJ, ATP1A1, ATP1A2, BTBD19, BTF3,
C1orf53, C7, CAPN2, CARD6, CASP10, CAST, CCNO, CD180, CD302, CD55, CERKL, CFH, CFI, CLIC4, CMBL, CMTM6, COL8A1, CP, CRTAP, CRYBG3, CSDE1, CSRP1, CXCL8, CYP26B1, CYS1,
DDIT4L, DENND2D, DHRS3, DMGDH, DNAH12, DNAI4, DRC9, DYRK3, ECM1, EDEM1, EDIL3, EDNRA, EGFLAM, ENO1, ERAP1, EREG, EVA1A, F11R, FAHD2B, FAHD2CP, FAM114A1, FAM78B, FBLN2, FBXL2, FGF5,
FMNL2, FMO4, FST, FSTL1, FZD7, GLB1L, GNL3LP1, GPR157, GPR55, GPRIN3, GPX8, GTF2H2B, GXYLT2, HEXB, HLX, HTRA3, IFNLR1, IKBKE, IL18, IL1R1, IL22RA1, IL31RA, IRX2, ITGA1, ITGA2,
ITGA4, JADE2, KCNG1, KCNIP3, KDR, LHFPL2, LMNA, LPIN1, LRRFIP1, LRRIQ3, LY75, LY75-CD302, MAML3, MAST4, MBNL1, MDH1B, MECOM, MERTK, MGST1, MME, MOB1A, MT-CO1, MXRA8, MYRIP, NAAA,
NABP1, NAP1L1P3, NCMAP, NECTIN4, NFKBIZ, NGEF, NIPAL1, NIPAL3, NLRP3, NPAS2, NPR3, NR4A2, NRROS, NTNG1, NXPE3, OLFML3, OSBPL10, OSMR, P4HA2, PARM1, PBXIP1, PCDHGA11, PCDHGB7, PDIA3, PDIA3P1,
PDIA6, PDK1, PEAR1, PEX5L, PFN4, PKM, PLAGL1, PLEKHN1, PLOD1, PLOD2, PLSCR4, PPM1J, PPM1M, PRDM8, PRKCD, PSD4, PSMB4, PSMD1, PTPRU, PXDN, RARB, RARRES1, RBKS, RBM47, RCAN3,
RGS4, RGS5, RHOC, RMDN2, RNF207, RP11-29H23.5, RP11-344P13.3, RP11-408P14.1, RP11-426L16.10, RP11-544M22.13, RPL22L1, RPL24, RPL35A, RPL37, S100A6, SDC1, SELENOP, SERPINE2, SFN, SGMS2, SH3BGRL3, SH3TC1, SHC1, SHISA3, SLC16A4,
SLC20A1, SLC26A9, SLC27A6, SLC44A3, SMIM1, SNHG28, SOD3, SPATA18, SPEF2, ST8SIA4, STAC, STING1, STPG1, STT3B, SYTL1, TACSTD2, TBC1D8, TF, TFAP2E, TFCP2L1, TGFBR2, TGM2, THEMIS2, TIE1, TIFA,
TINAGL1, TKT, TLR1, TLR6, TM4SF19, TMBIM1, TNFRSF1B, TNNI1, TPI1, TPM3, TRABD2A, TSPAN1, TTC23L, UCHL1, UCN, UHMK1, USP53, VAMP5, VANGL1, VEPH1, WDR1, XDH, XPC, ZMAT3, ZNF860

Study: GSE126840
